Vorinostat-Resistant Hct116 Vorinostat-Resistance Candidate GSE56788 14
Homo sapiens, Enrichr library RNAseq Automatic GEO Signatures Human

Study: GSE56788
Set type: genes differentially expressed between conditions of a GEO RNA-seq study

Up-regulated or higher (250):
SNX4, MORF4L1, SRP14, TRAPPC1, UBE2C, MTRF1L, KPNA2, CD59, CFL2, SFXN1, AKT3, ATP6V0A1, RCC1L, ADAM9, VCF1, RANBP6, RAB25, SLC2A3, EIF1B, PIGS, SFXN3, NCAPG2, SMUG1, GALNT3, CA2,
EHD1, SPATS2L, SPHK2, CCM2, EPPK1, MTMR1, TECPR2, MIER2, CYRIB, ZNF367, RTCA, ILK, LARGE2, ATG4D, SORT1, SPAG1, CTNNAL1, SENP2, GIT2, NEDD4, OCLN, OSTM1, GLIS3, ATP6V1H, TIMM22,
PSMD2, GAS6, ITGA2, ITGB5, SLC12A4, RNF44, KIF1B, CENPQ, OPN3, BICD2, FAM111B, COA8, CENPI, PHTF2, CLTB, TMEM14A, LAMB3, RHBDD2, PHLPP2, FRMD5, NCAPG, MYH15, LAMC2, POMP, SNX8,
RMND5A, RPA2, CTSL, ARID3A, PBX2, TACC3, AXL, ASB1, PGM2L1, GINS1, P4HA2, ITGB1, DPYSL5, CDS2, SFXN2, JAZF1, SBDS, SYNJ1, KLC2, ZNF268, VMP1, CDC25A, ACP2, AK3, TMED5,
DGCR8, ITGA6, SKA2, SCRN1, PSMB2, CASP7, GBA1, TTC14, DFFA, RGPD8, GGH, LIMK1, PEDS1, DAP, KIFBP, LDLR, UFD1, AASS, NAPA, CPTP, DLST, C19orf47, HYCC2, ETFA, PKIB,
KYAT3, JUN, LRRC14, SNRNP27, PHTF1, ENY2, SF3B6, ATP6V1D, CENPN, PTPN14, DNTTIP1, S100A10, HIPK1, SLC25A11, DUSP3, LIMA1, SNX24, TUBA1A, SDR42E1, EXOC5, LRIF1, COL12A1, CDK2, TMX2, SRPRA,
SPINT1, CENPU, EIF4EP2, SHCBP1, E2F2, RARS2, CCDC50, BAZ2A, EHD2, RRP36, ETFDH, DNMT3B, TMEM245, C5orf34, FAM133B, F11R, SUN2, RTL8C, VOPP1, ATP6AP1, ERGIC2, ASF1B, ZNF37A, ZDHHC18, PITRM1,
DEDD, DCLK1, PRC1, PPP1R37, PI4K2A, KCTD9, SFMBT1, JPT1, DCTN3, ANXA7, RB1, NCEH1, C6orf62, MOSPD1, VPS25, PMAIP1, PHF20L1, NPLOC4, MEAK7, BCL2L12, NRBP1, FBXW2, BAK1, GBF1, GLO1,
YOD1, CIP2A, CC2D1B, MRPL13, HAUS8, NEMP1, ARHGEF10, ABHD12, FAM111A, RPS6KB1, ABL2, XRCC2, CLIP4, ATP6V0E1, UBR1, PIH1D1, PICALM, PON2, IGF2R, MUM1, AHNAK, CIAO2A, TCF19, AIFM2, TIMP2,
RPS6KB2, CHPF2, PPM1D, CMPK1, ST6GALNAC6, TDG, HIF1AN, CALM3, ELK4, ZNF655, TPRG1L, PLP2, LRRC45, BLZF1, GK, FN3KRP, LAMC1, CEP128, CCND3, NDEL1, KDSR, DIAPH3, OTUD4, CDC42SE1, ANXA5

Down-regulated or lower (250):
TRIB2, DCTPP1, PCDH7, LDLRAD3, WARS1, EREG, GPX1, GRB10, RNF217, INPP4B, DNPH1, TNS4, KCTD12, ARF3, ACSS2, RBFOX2, PTMAP5, TMEM164, NDUFB2, VGF, PXN, MED1, ACOX1, FNBP1L, CDC42BPB,
UNC5B, SLC25A1, SRPK2, ITPR3, CFDP1, IRF2BPL, MYO18A, PLEKHG6, EZR, DIXDC1, AHCY, TRERF1, NUCKS1, HSP90AA1, NUDT21, SLC2A4RG, TOMM34, NEDD8, GFPT1, PARVB, CDKN1A, AMMECR1, UNC13A, COPS7A, RHOBTB3,
MT2A, GGA1, COQ8A, TMEM237, DDAH1, SEPTIN3, REEP6, ABLIM1, RCN2, SEH1L, ZNF704, CTDSP2, PLAU, ADSS2, CHD3, SOCS7, ARL4C, TOMM20, PHLDB2, CMTR2, DUSP6, RHBDD1, ERRFI1, CTSH, SLC6A17,
ATP1A3, RARG, ZNF561, PDE3B, NUDT3, PTMA, GDF15, KCTD15, TANC1, YAP1, AKR1B1, HMG20A, AFAP1, MSMO1, CD44, RP11-729L2.2, MTPN, CDCA8, TAF9B, NHP2, RASSF3, POLR2M, DPP7, PDHA1, PSTPIP2,
KCNN4, KLF13, KLK7, CAPNS1, ERI3, STK32C, KRT23, ASS1, SLC1A3, CYP24A1, TSPO, PAK4, RBPJ, ITPK1, GPBP1L1, GLG1, PCSK9, NPM3, CALD1, PPP1R18, ODF2, HR, GRIN2B, ERGIC1, MARCKSL1,
WLS, SERINC5, NCKIPSD, ZMYND11, ITPRID2, ALDH1A3, LYRM2, LCN2, S100A14, DROSHA, PPARD, TOP1MT, SECISBP2, EIF3K, TWSG1, MIEN1, STK26, ARL6IP4, SLC5A3, BTRC, S100A6, B4GALT1, TCF7L2, CPOX, BZW1,
RANBP9, MARCHF6, PPME1, LONRF2, CREB3L2, SLC38A2, NAA38, MTMR6, RABEP1, PRKCH, SLC25A23, PLEKHG4, DLG1, NFE2L3, NEMF, FOXM1, RGS2, LDB1, PHB2, IFITM2, PDCD7, SLC38A1, ZNF395, ARPC4, SIKE1,
DDIT4, BMP4, ANO1, IREB2, MXRA7, OSMR, NEK7, DCAKD, LRATD2, ATP5MC1, UNG, KRT19, HKDC1, ARHGEF26, TSC22D1, GNG12, PODXL, HINT1, KITLG, CBL, SNTB1, JADE2, NOTCH2, UBE2G2, TRAF5,
MCCC2, ACLY, IFITM3, VEZF1, ZNF827, CUTA, CEP85, HTR7, PIM2, FLOT2, TRIM44, AGPAT1, TMEM183A, ADORA1, TWF1, NQO1, APPL1, RHOQ, CHMP3, CRTC3, BBLN, F2RL1, CDC25B, S100A4, ARHGAP18,
RBM22, PARN, SYT7, SAV1, MKX, VPS8, ATP8B2, SUSD2, BLOC1S6, C1orf226, EIF4A2, NT5DC3, DYNLT1, CPNE7, NFIB, BZW1P2, TOX2, LRRC40, VSNL1, MYC, SNUPN, SCRN2, CDK10, BAP1, SDC1
